RYR1
Homo sapiens, CM4AI KOLF21J CRISPRi Gene Perturbation Atlas, Harmonizome

Up-regulated genes (271):
ABTB1, ACKR1, ACVRL1, ADAM11, ADAM12, AGPAT3, AIFM3, AIM2, ALOX15, AMD1, ANKS4B, APOL1, ARCN1, ARHGAP15, ARMC9, ARSF, ASCL2, ASIC3, ASPA, ATP2B3, ATP6V1E2, BDKRB2, BFSP1, BHMT, BLID,
BNIP5, BTBD2, BTC, C11orf86, C13orf46, C1GALT1C1L, C1orf167, C6orf58, CA12, CACNG1, CALR3, CAMK2A, CAPSL, CASS4, CATIP, CATSPERQ, CATSPERT, CBR3, CBY3, CCT6A, CD55, CERKL, CFC1, CHRNG, CIMAP2,
CIROZ, CISH, CNR2, COL15A1, CPED1, CPLANE2, CRH, CRHBP, CROT, CRYBB3, CSF1, CTSF, CXCL14, CYP26A1, CYP4F12, DAO, DARS1, DBH, DCBLD2, DDOST, DERPC, DGCR6, DNAAF1, DNAAF8, DNAH10,
DNAJC7, DXO, DYNC2I2, EHD3, ENDOU, ENO2, ERVFRD-1, ERVV-1, EXD1, F2, FAM167A, FAM241B, FAM50B, FBXO15, FCER2, FCF1, FCHSD2, FCMR, FERMT3, FPR1, GAS6, GGCT, GLCCI1, GLT6D1, GML,
GNA15, GNAT2, GPAT2, GPR151, GRAP2, GRAPL, HAS1, HCST, HDAC1, HSPH1, IL1R1, IMPG2, INAFM1, INCA1, INHBC, INSL6, IRAG2, ITIH2, KBTBD7, KCNA3, KLF5, KLHL31, KLHL33, KLK10, LAMB3,
LDHD, LGR5, LMAN1, LOC107986837, LRRN4, LTF, LURAP1L, LY96, LYVE1, MAB21L1, MAEA, MAG, MAGEB17, MAMLD1, MANF, MID2, MINDY4B, MOBP, MPIG6B, MS4A6A, MS4A6E, MYDGF, MYMK, MZT2B, NDUFA3,
NINL, NLRP7, NOTCH2NLB, NOTO, NPIPB7, NPNT, NTRK2, NUDT13, NUP35, NUTM1, NWD1, OR14A16, OR14A2, OR2AG2, OTUB1, PADI3, PCDHA2, PCDHGA7, PDCD6, PGBDF, PHOX2A, PIP, PLA2G10, PLA2G2A, PLAC8,
PLEK2, PLEKHG7, PLET1, PLK5, PLSCR2, PMP2, PPDPFL, PRELID1, PRPH2, PRR35, PRRT1B, PSKH2, PTCRA, PTGDR2, PTK6, PXT1, R3HDML, RAB11B, RAMACL, RAPSN, RFC1, RGPD3, RGPD5, RNASEL, RSPH10B,
RTN4RL2, SAA4, SACK1A, SCEL, SERPINH1, SERTAD1, SFTPB, SIM1, SIX5, SLC22A8, SLC25A17, SLC39A4, SLC7A13, SLC9A2, SMCO2, SOST, SPAAR, SPAG8, SPEF1, SPMIP8, SRSF2, STK3, SULT2B1, TAL2, TAS1R1,
TAS2R5, TBX4, TENT4A, TEX12, TEX19, TEX29, TF, TGM2, TIGD3, TIMM8A, TLR8, TMEM132E, TMEM147, TMEM171, TMEM86B, TMIGD3, TMPPE, TMPRSS4, TNFSF13, TNFSF15, TNNI2, TPRX1, TRIM2, TRPM8, TTC32,
TTC9B, UBE2B, UBE2S, UCN3, UFC1, VIT, WNT11, ZBED6, ZBTB14, ZEB2, ZMYND12, ZNF221, ZNF281, ZNF285, ZNF593, ZNF627, ZNF629, ZNF730, ZNF821, ZNF831, ZNF835
